Gene set: PHIP
Organism: Homo sapiens
Source: Harmonizome dataset CM4AI KOLF21J CRISPRi Gene Perturbation Atlas
Set type: gene perturbation
Association: gene-gene perturbation associations by differential expression of gene A following perturbation of gene B
Measurement: gene expression by RNA-seq
pleckstrin homology domain interacting protein. PHIP binds the pleckstrin homology (PH) domain of insulin receptor substrate-1 (IRS1; MIM 147545), modulates insulin signaling, and plays a role in pancreatic beta cell growth and survival (Farhang-Fallah et al., 2000 [PubMed 11018022]; Podcheko et al., 2007 [PubMed 17636024]).[supplied by OMIM, Jun 2009] (NCBI Entrez Gene Database, 55023)

Increased expression (236):
ACTRT1, CD1C, BTC, MUC6, PEAR1, SGPP2, GSTM5, SKOR2, CCL5, OR2J3, KNG1, IZUMO3, FPR1, SRPX2, CFHR1, TMPRSS11D, PLEKHG7, CARD16, WDR87, HPCAL4, DUXA, PAX2, OLIG3, GABRA4, DLX4,
SPINK14, SULT6B1, ACY3, MAS1, ITIH6, KCNU1, LVRN, SERTM1, KCNE2, SPNS2, GPR25, SLC9C2, FAM221B, AVPR2, PRAMEF20, ABCG5, ALOX15, MS4A18, TMEM217, CCDC83, HSFX3, OTOF, MCHR2, ASB11, CEACAM5,
TMPRSS4, PAPOLB, CIMIP2C, OR52E5, ARMCX5-GPRASP2, SQOR, STING1, C1orf232, C17orf113, H4C15, H4C14, CFAP107, DNAAF6, ODAPH, CPHXL2, DERPC, TBX10, CSAG1, SYT15, IL5, PTP4A1, AXDND1, DSG1, TEX101, OAS2,
RLBP1, ATP13A4, OR2A5, NHLRC4, GDF10, CNTN6, FAM131C, SAMD11, CAPN8, EXOC3L1, TCF23, SLAMF1, RNF113B, PGC, PVRIG, TPH1, SUPT20HL1, OR9Q1, ISLR, ISL2, TEX19, KISS1, P2RX6, CALML6, AGR3,
ACSM4, LRRK2, MST1, EGR2, NPAS4, C20orf144, FIBIN, NPBWR1, WNT7B, POF1B, CNTF, CLIC3, A3GALT2, CTAGE4, NPPA, KLF2, ALAS2, MKRN3, TDRD10, G0S2, PYHIN1, TAF7L, TRMT2B, APOL4, TMEM86A,
RERGL, MGP, SRD5A2, PADI1, ICAM2, NR2F2, POPDC2, PPP1R3G, UPK1B, FAM151A, ADAM18, MMEL1, TGM1, BPIFC, TEX35, OCM, GCNT3, TCAP, ABCD2, MYLK2, CIB3, MAGEA12, BCL2A1, TSPAN19, TMPRSS15,
HPGDS, CEACAM20, PFKFB1, PIH1D2, ZDHHC17, TSSK3, NPNT, ANO3, KIAA0408, TAFA2, SPACDR, MATR3, CHRNB4, TENM2, B3GALT1, NBPF12, GAL, PRPF31, CRACR2A, EMSY, SAMD13, DUT, ENC1, L2HGDH, DGKA,
RASGRF1, MYG1, MADD, FBXL7, ATG3, SKAP2, PGLYRP1, PDCD2L, FNDC10, RCBTB2, TFF3, FLRT3, FAM228A, TNFRSF8, SPDYE6, FTSJ1, HARS2, MAP2K5, PAAF1, ZNF384, PARD6B, HNRNPL, BDP1, CEP290, PLEC,
GGPS1, KLHL2, MRC2, RPL18A, SARNP, TMEM158, RGS6, TGFB1I1, ZNF334, ESRP2, MORC4, WDR33, GNAZ, DNMT3B, KAZN, TYK2, USP15, ZNF3, E2F1, NRXN1, MAML2, RRM2B, MPHOSPH8, FGD4, RNF135,
KCNN3, TRMT1L, ATP5MJ, MBTD1, HSPB2, LARGE2, VSNL1, ZNF143, SMIM3, AUNIP, NCAM2

Decreased expression (124):
NGEF, TTC29, CARMIL3, INHA, EDA, STMN2, ADAM7, GMFG, CAMK2B, KCNE4, SH2D4B, BHLHA15, THSD1, ITIH2, TWIST1, ASCL2, DNAJB13, DEFB134, CBFA2T3, IFI16, C3orf22, COX6A2, LY6L, GPRC6A, PCDHAC1,
FMO3, VCX3A, C6orf118, IL12A, CCNI2, SPOCK2, B4GALNT1, RBM24, TF, ITGA11, FAM90A1, ADAMTSL2, ANKRD42, DRC10, FAT2, RBM46, HCLS1, SLC30A10, C16orf86, ZKSCAN8, ZNF263, SMARCB1, TNFRSF10B, ENPP3, KCTD14,
ACTN4, CAMTA1, HMGN3, PHIP, MMP9, ODC1, P4HA3, FAM13B, FBXW10, UBOX5, SFXN5, ASH1L, RASD1, NECAP2, ZNF778, RNF168, CS, ANGEL2, IMP4, KAT5, PLAU, BCDIN3D, IPPK, NRCAM, OR4D1,
SYCP3, C1orf202, CRYGN, BTLA, TTF2, C6orf47, KLKB1, PRKCI, DIP2A, MRPL54, CDH8, RAB9A, STMN1, EPHB6, USHBP1, PROSER2, ZFP62, SLA2, AKR1D1, PMM2, TRPA1, SLC9B2, SLC22A4, MYL5, SCFD1,
PVALEF, NRM, IKBIP, GLE1, TBL2, SLCO4C1, STIM2, NPTX2, CHMP2B, SYT9, DNAAF5, GATAD2A, IL23A, KIF27, ERBB3, CERCAM, OGA, TUBA1C, CYFIP2, NSD1, MICA, S100A6, TRAPPC12, DNASE1
